Organism: Mus musculus (genes given as human orthologs)
Source: ChEA3 benchmark signatures
Content: genes that go up after a single transcription factor is knocked out, knocked down or overexpressed (GEO study)

Genes (282):
GEM CTSE HOXA10 STK25 GREM1 FOXF2 DKK2 F2R SCIN PKIA PAMR1 HOXA11 CLCA3P WEE2 PHLDA1 NT5E CAPN2 APOBEC4 INSL5 ANO1 CHP2 PDZRN3 OMA1 TNFRSF17 TIMM10B
CLEC3B ST3GAL6 CYP26B1 PPM1J KCNE4 SNTG2 PMP22 ARL11 SULF2 MFAP4 ANKRD10 CPE SLITRK6 NXPE4 LYPD2 CRISP3 NID1 AQP8 FXYD6 PYM1 NALF1 TTLL7 KCTD1 MPTX1 VPS51
DNER PPIC EVI2A GYPC HOXB13 FSTL1 AMFR SLC1A1 SMARCC2 FBLN1 HSD11B1 CASP12 APOD GRPR LY6D SYCN TENT5C FIBIN RPRM SPATS2L MRC1 EEIG2 MAN1C1 ALDH1A2 GRP
AREG TRIB2 CCDC71L ISL2 FHL1 TOMM70 FRZB PRKACB CCNG2 PRSS23 AKR1D1 ATP2B2 SPTA1 CLCA2 IL17D C1QTNF2 LUM CHRDL2 GPR141 KCNS3 BMP8B ISG15 THBS2 PTN SCX
TRPV6 YIPF5 SEL1L3 PLCD3 BHMT2 ABHD17C CAPN9 SAA2 MUSTN1 IL33R RNF148 FKBP7 STXBP1 FGF7 CCL8 ACOT9 TPM2 SDF2L1 DUOXA2 KDM1B DDR2 EGLN3 TRPV3 THBS4 TUBGCP4
ARHGAP6 KRTAP21-1 OGN SLIT1 RETNLB ITLN1 HSPB1 PNLIPRP1 QPCT ZEB1 PLA2G4C PRR5L MMRN2 FRMD3 CLMP SAA1 PNCK ACTL7B KLF6 PCDH20 ASPN RNF183 CALCB MYO18B COLEC10
ART3 SLC16A1 USP18 ADGRF1 HSP90AA1 GADD45G HIF1A ITM2A DUSP6 NECAB1 ACTR3 TRIM55 RAB32 CAPG REXO2 CDC42EP3 LRRC3 CNN1 CTSK APOBEC1 CLPS RBPMS2 ST3GAL1 ID4 CILP
ACTC1 GALNT16 FERMT2 GPATCH1 MICAL1 MST1 CRIPTO JCHAIN RGS5 SGCA EMP1 IGFBP2 ASB2 SLC27A6 RHOJ CCN2 ST3GAL4 AJAP1 NMU ERRFI1 SMIM18 FILIP1L CHAC1 PDIA4 CTNND2
DHRS9 TGFB3 CSRP1 PRDM6 ANKRD53 FCGBP TSPAN2 TIMP3 PLN GPRC5A SLC43A3 VWA5B1 HOXA13 MYH11 ABRA HSPA5 ANGPTL7 TRIM15 HS3ST1 CALHM5 SLC25A4 ANXA1 CHST13 FBLN2 TRNP1
GBP2 ADGRF5 C1QTNF7 RGS1 RAD54B SPINK4 GSDMC TM4SF1 PRCC CD200 KRT17 GML AFAP1L2 CXCL14 LDLRAD4 EGR1 NOCT TCF7L1 CD8B ANG MMP3 CRABP2 SRD5A2 AQP4 PLA2G5
CAVIN2 MYL9 LOX TNIP3 COL5A2 ANGPTL1 SSPN ZCCHC24 SYNPO2 TG CASQ2 ZFYVE28 KCNG4 SRGN TPM1 VTN CASP4 SPON2 CALD1 E2F2 SYNM SLC16A3 GLIPR1 PNLIPRP2 RAB23
POU2AF1 PLA1A PID1 TAGLN ANTXR1 ANXA13 STRA6

Experiment: RUNX1 KO MOUSE GSE34292 CREEDSID GENE 2397 UP
